Gene set: Seq Primary Hepatocytes Neurotropin GSE132251 3
Species: Mus musculus
Database: Enrichr library RNAseq Automatic GEO Signatures Mouse
Study: GSE132251
Set type: genes differentially expressed between conditions of a GEO RNA-seq study

Up-regulated or higher (250):
Hspd1, Trp53inp1, Trnt1, Strn3, Ugt2b34, Rps13-ps2, Ugdh, Npm1, Cops2, Gm13370, Acsl4, Gm10157, Zbtb35, Etfa, Mcl1, Sarnp, Sh3bgrl, Ugt2b5, Wapl, Kif5b, Tmed5, Matr3, Atl2, Zfp945, Zfp994,
Cwf19l2, Bccip, Psma1, Gm10146, Dcun1d5, Stxbp3, Vps54, Hnrnph2, Prdx1, Cnot7, Uri1, Vbp1, Eif3j2, Yme1l1, Evi5, Septin2, Mup19, Fkbp3, Vapa, Cetn3, Creb1, Cyp2c68, Gm5619, Rap1a, Gm15542,
Gm6170, Arpc5l, Gm6863, Srsf5, Vps35, Smim10l1, Ube3a, Canx, Ugp2, Pnpt1, Cct2, Maoa, Riok3, Ppp4r2, Paip1, Copb1, Tdo2, Hsp90b1, Pafah1b1, Rab2a, Srp54a, Gmps, Naa15, Cul2, Pnrc2,
Prpf40a, Ppp1cb, Dld, Gm7488, Pdia3, Acbd5, Hspa4, Gnpnat1, Bche, Cmpk1, Pdcl, Pals2, Synj2bp, Gm10288, Nap1l1, Phf20l1, Ndufs1, Mier1, Psmd14, Ddx5, Klhl9, Smarca5, Sucla2, Cacybp, Serpinb6a,
Tmx3, Spcs3, Rbis, Ola1, Dhx36, Scp2, Caap1, Ptges3-ps, Ugt2b35, Oxr1, Bud31, Ttc14, Cxadr, Nr1d2, Gm13835, Nus1, Mup17, Tfrc, Yae1d1, RP23-145I16.3, Fxr1, Herc4, Eif4a2, Ddx3y, Rpl15-ps3,
RP24-545I11.1, Calm2, Prpf39, Suz12, Strbp, Crot, Rock1, BC003331, Gm15500, Dynlt3, Mup3, Mup15, Gm10705, Mtf2, Serpina7, Eif3m, Hnrnph1, Orc4, Dnaja2, Mob1b, Iigp1, Azi2, Snx5, Fnip1, Aasdhppt, Txnl1,
Hspa9, Rpl10-ps3, Ptges3, Etf1, Rxylt1, Hook1, Gm9794, Naa50, Exoc5, Selenot, Taf1d, Gm10240, Sp3, Tmx1, Pgrmc1, Uchl5, Ifrd1, Ppp3cb, Rbm39, Mup14, Eif5, GM20721, Acadl, Mup18, Ndufa12,
Dcun1d1, Csde1, Mob4, Arl1, Gk, Cpb2, Zbed6, Xpo1, Hnrnpa3, Ppp6c, Tcea1, Rpl31-ps8, Chordc1, Atp6-ps, Gm28661, Nudcd2, Zranb2, Polr2k, Zfp943, Csnk1g3, Cab39, Clpx, Ppp4r3b, Sumo1, Mtdh,
Fyttd1, Luc7l2, Selenof, Skp1, Gabpa, Dnajb4, Hnrnpdl, Zfp518a, Timcc, Abcb7, Ipo7, Dek, Pdcd10, Cebpg, Arid4b, Gpbp1, Ginm1, Ube2v2, Vamp7, Ppp2r3c, Gm4631, Zfp942, Cct8, Nae1, Tmem70,
Uty, Psmc6, C1d, Syap1, Rabep1, Rab18, Sec62, Hnrnpa2b1, Bzw1, Gm9892, Yes1, Chic2, Gnai3, Mup16, Gtpbp4, Ccdc47, Rida, Eif1a, Hsp90aa1, Rps23-ps1, Hspa5, Septin7, Rpl30-ps9, Gm10241

Down-regulated or lower (250):
Sphk2, Pip5k1c, Mrtfa, Cox6a1, GM43796, Atp5mc2, Pigt, Mbd6, Rara, Sack1h, Bag6, Atf5, Atp5f1d, Iqsec1, Srcap, Samd4b, Vars1, Trp53, Crebbp, Dot1l, Cdk18, Zfp385a, Prrc2b, Sh2b1, Ptprf,
Traf4, Tuba1a, Szt2, Zfp865, Tnk2, Bicra, Pigs, Erf, Arhgap23, Tns2, Epn1, Lrp5, Tnrc18, Ripor1, Pelp1, Rere, Gm8624, Fasn, Vat1, Dag1, Pom121, Zswim8, Foxp4, Ulk1, Slc46a1,
Bcar1, Polr2a, Ccdc97, Zswim4, Lypla2, Snx22, Cep89, Ppp1r13l, Cep170b, Gm20431, Tomm6, Fblim1, Inf2, Gsta5, Mllt1, Chchd10, Egr1, Zfp36l1, Gse1, Pnpla2, Atp6v0c, Ly6e, Ncdn, Ttyh3, Gm14176,
Rab11b, Ankrd52, Rab1b, Hspg2, Rps13, Nphs1, Tmem184b, Rpl39, Zyx, Brd4, Tle5, Fau, Gm45234, Wbp2, Tns1, Bcl9l, Setd1b, Pkd1, Slco2a1, Gm10177, Eeig1, Zdhhc8, Eif4ebp1, Rpl27-ps3, Camsap3,
Cdc42ep1, NAT6, Vasp, Lmf2, Rpl28, Prex2, Ubald2, Scap, Rpl31, Cox7c-ps1, Ddr1, Hmga1b, Notch1, Rpl29, H13, Pdlim7, Fbrs, Tecr, Tmem94, Wdr89, Grn, Pxn, Proser1, Wasf2, Atg9a,
Mlf2, Rpl36-ps12, Plscr3, Pcdh1, Fam25a, Atn1, Glmp, Tuba1b, Furin, Kdm6b, Sf3a2, Tnfsf12, Wiz, Ncln, Rusc2, Rpl11, Ahdc1, Myrf, Sipa1l3, Dazap1, Leng8, Nhsl3, Rpl36, Zmiz2, Mknk2,
Pnkd, Rpl5, Mef2d, Efhd2, Sh3pxd2b, Plbd2, Grina, Dlgap4, Tkt, Dennd1a, Midn, Ints1, Hmga1, Pcnx3, Rhbdf2, Nav2, Znrf1, Rpl37rt, B3gat3, Zfhx2, Cic, Atxn2l, Crtc2, Gm10076, Prr12,
Arid1a, Nfix, Mnt, Banf1, Prrc2a, Plekhg2, Sbno2, Mrpl52, Zbtb7b, Rnf44, Syvn1, Klc2, Tuba1c, Rbm38, Sorbs3, Rps27, Nfic, Jmjd8, Arhgdia, Emc10, Scaf1, Rexo1, Tubg1, Kmt2b, Kmt2d, Mif,
Rps2-ps10, Hspb6, Rps7, Rps29, Tesk1, Mlxipl, Slc25a23, Gm21988, Rps28, Lrp1, Eif4ebp2, Gga1, Nectin1, Sf3b4, Jup, Bcl3, Rpl10a, Ncor2, Tmem134, Zfp335, Osgin1, Phc2, Rad9a, Agrn, Pitpnm2,
Per1, Prmt2ip, Ptpn23, Hnf1a, Rps12-ps3, Hipk2, Zmiz1, Capns1, Slc9a1, Rai1, Ssr2, Cyc1, Rpl10, Ubald1, Romo1, Kctd17, Rin3, Ptms, Ecm1, AI661453, Krtcap2, Sprr1a, Scamp4, Wdtc1
